Set: Enrofloxacin-2000 mg/kg in CMC-Rat-Kidney-5d
Species: Rattus norvegicus
Database: Enrichr library DrugMatrix
Set type: genes differentially expressed in rat or human cells and tissues after a compound
Resource: https://ntp.niehs.nih.gov/drugmatrix/

Up-regulated or higher (300):
Aadat, Acsm2, Acta2, Akt1, Akt2, Alad, Amacr, Ankrd10, Ankrd13c, Anpep, Ap2m1, Apcs, Apoe, Atp1b1, Atp5f1c, Atp5mc1, Atp5mc2, Atp5mc3, Atp5mf, Babam2, Baz1b, Bbs2, Bcap31, Bckdhb, Bex3,
Bola3, Bri3, Bud23, C1qbp, C5h1orf210, Ca2, Calm3, Calml4, Ccdc47, Ccng1, Cct2, Cd63, Cd74, Cdh1, Cdk9, Cdv3l1, Cela1, Cert1, Cfl1, Chchd3, Chd1l, Churc1, Cib1, Cltc, Cltrn,
Cmbl, Coprs, Coq3, Cox5a, Cox7b, Cpa3, Crtap, Crym, Cryz, Ctdsp1, Ctsh, Ctsl, Cubn, Cwc27, Cyb5a, Ddx27, Defb1, Diaph1, Dnaja2, Dnajc8, Dnpep, Dram2, Dus1l, Dyrk2, Eci3,
Eef1b2, Egf, Egln1, Ehhadh, Eif4a1, Eif5b-ps1, Ephx2, Erlin1, Etfb, Ewsr1, Exosc4, Ezr, Fahd2a, Fam120a, Fbp1, Fbxw5, Fgf9, Fmc1, Fmo1, Folr1, Fth1, Furin, G0s2, Galnt11, Gclc,
Gclm, Gdi2, Glb1, Glrx3, Glul, Gpx3, Grhpr, Grpel1, Gspt1, Gss, Gsta2, Gstp1, Gstt3, Gtf2h5, Haao, Hao2, Hcfc1r1, Hdac6, Hexa, Hprt1, Hsd11b2, Hsd17b10, Hspa8, Hspe1, Hypk,
Id1, Id3, Il33, Inmt, Jade1, Kdelr1, Kgd4, Khk, Kifc1, Klk1b3, Kti12, Lamp1, Lamtor2, Ldhb, LOC685548, Lrpap1, Lrpprc, Lsm14a, Lsm5, Luc7l2, Lypla1, Macrod1, Marchf6, Mat2b, Mbd3,
Mdh2, Mfn2, Mgat4b, Mif, Mpp1, Mrpl15, Mrpl32, Mrpl52, Mrps30, Mrps33, Mrps9, Mtx2, Mxd4, Myh9, Nat8f3, Ncbp1, Ndel1, Ndufa3, Ndufa5, Ndufb10, Ndufb7, Ndufs2, Ndufs6, Ndufv2, Nfe2l2,
Nherf1, Nipsnap1, Nit2, Nlgn2, Nme1, Nnt, Npm1, Nubp1, Odc1, Os9, Osgin1, Oxa1l, Pah, Palm2akap2, Pdcd2, Pdzk1ip1, Pex5, Pfdn1, Pgls, Pkn1, Plpbp, Ppp1ca, Ppp2ca, Prdx2, Prodh2,
Prss8, Psmb4, Psmb7, Psme2, Ptcd3, Ptpa, Pts, Pyroxd2, Rab11a, Rab24, Rab3ip, Rab5if, Rbbp7, Rbis, Rbp1, Rexo2, RGD1561181, Rho, Rida, Rnasek, Rnf7, Rpl10a, Rpl13a, Rpl29, Rpl32,
Rpl35a, Rpl39, Rps10, Rps15, Rps17, Rps19, Rps3a, Rps5, Rps6, Rps7-ps20, Rps8, Rpsa, Rtl8a, Samm50, Sat2, Scn1b, Scnm1, Scoc, Sec11a, Selenof, Sft2d1, Sgta, Slc22a1, Slc22a12, Slc22a18,
Slc25a3, Slc25a30, Slc25a4, Slc37a4, Snn, Son, Sostdc1, Spp1, Spp2, Ssr2, Tagln2, Tarbp2, Tbca, Tgoln2, Thap4, Thnsl2, Timm10, Timm13, Tm9sf1, Tmed10, Tmed9, Tmem51, Tnfsf12, Tns1, Top1,
Tpt1, Trappc1, Trappc6a, Triobp, Trir, Trpm7, Tsen34, Tst, Tubb4b, Ube2b, Umod, Upb1, Uqcc2, Uqcrc2, Uqcrh, Uso1, Vegfa, Vkorc1, Washc3, Wbp2, Xylb, Ybx1, Ywhah, Zfp36l1, Zfp598

Down-regulated or lower (300):
Wfdc2, Stradb, Mrpl28, Zfp354a, Ldha, Fkbp5, Bkgd, Pttg1ip, Plac8, Ndufb11, Rarres2, Esd, Depp1, Atp6ap2, Alcam, Tmem147, S100a13, S100a1, Hbs1l, Ube2z, Slc3a1, Pcolce, Slc25a10, Ip6k1, Txndc15, Clcnka,
Pnrc1, Popdc2, Fahd1, Plpp3, Krt7, Col18a1, Wdr11, Tmem38a, Ccni, Tpm2, Cox19, S100a4, Igfbp3, Tsku, Micos10, Septin4, Cdc42, Ndrg1, Nudt16l1, Sult1c2a, Grem1, Manba, Lmcd1, Lactb2, Araf,
Fbxo9, Cmtr1, Src, Ugp2, Pecr, Acaa2, Sparcl1, Eif5, Cyp2e1, Eif2s2, Perp, Jun, Pitpnb, Mmp2, Sptlc1, Bpnt1, Cul3, Hebp1, Spcs3, Serf2, Pgam1, G6pc1, Nlrp6, Tsc22d3, Wsb2,
Atrnl1, Sdhd, Glyr1, Guk1, Psma5, Btg2, Adam15, Selenop, Plekhb2, Igfbp5, Gstm1, Gsta3, Txnip, Neurod1, Sparc, Snx5, Retsat, Fhl1, Adora3, Zeb1, C18h18orf32, Xylt1, Slc45a3, Rab17, Bdh2, Pgk1,
Sult1a1, Gyg1, Faap24, Akr7a3, Mrps24, Ldhd, Slco1a1, Slc7a12, Pkig, Bud31, Txn1, Npepl1, Acadm, Nr2f2, Ankmy2, Macroh2a1, Dpp7, Psme1, Prkg2, Tmem50b, Mtch2, Tacr1, Acy1, HIST1H4B, Pmvk,
Dstn, Swi5, Adipor2, Snw1, Cisd1, Tmed7, Slc17a5, Polr2f, Bsnd, Cdkn1c, Cpeb4, Pacc1, Echs1, Tspan3, Zfp330, Scn4a, Gnb1, Mpnd, Dio1, Tnc, Acat1, Sptbn1, Mrps16, Mpc1, Akr1a1,
Gc, Puf60, Ibsp, Slc22a2, Ostf1, Echdc1, Rnls, Mrps23, Cops4, Entpd4, Pex13, Gpm6a, Ivd, Psmc4, Mrpl30, Ccn2, Plat, Slc25a25, Sub1, Ptgds, Pabir1, Pklr, Gchfr, Tsc22d1, Hsbp1,
Ddit4l, Slc35b3, Hpgd, Btbd1, Nme2, Bmal1, Taldo1, Hddc2, Smim7, Alas2, Htra1, Amfr, Bsg, Pcca, Sypl1, Sod1, Dalrd3, Tmbim6, Ipmk, Stard10, Pdgfa, Prpf3, Ltbp4, Cavin3, Mterf4,
Rhoa, Glod5, Tpm4, Ndufb8, Cops9, Itpa, Gfm1, Bzw1, Nit1, Wdfy1, Immt, Cxcl12, Pccb, Aldh6a1, Msrb1, Ggh, Chd8, Espn, Eln, Psma6, LOC302085, Akr1b1, Tmem256, Flna, Ilk,
Tff3, Mgat3, Gatm, Hspa5, Fos, Pdia3, Csad, Klf9, Gadd45a, Capg, Smad5, Gabarap, Sdhb, Col6a3, Gpx8, Tmem183a, Nupr1, Slc4a2, Acsl4, Sert1, Psmd13, Atp5pb, Rbpms2, Actn3, Kiaa1191,
Isyna1, Atp5f1a, Cndp1, Eif4g2, Dlc1, Rin2, Msl2, Dcxr, Bend5, Emc2, H1f0, Bag1, Cdc50a, UGT1A6, Grn, LOC103690178, LOC494529, Tprg1l, Smpd1, Prph, Gpha2, Slc16a1, Vdac2, Tcea3, Ifrd1,
Dpp4, Pck1, Phpt1, Ces1c, B3GNT1, Me1, Banf1, Dusp7, Tgm2, RGD1564906, Plau, Epcam, Gbe1, Itm2c, Agxt2, Echdc2, Psma4, Comt, Dhrs11, Inhbe, Poc1a, Cp, RGD1565157
